# Piclamilast-17 mg/kg in CMC-Rat-Heart-1d

Organism: Rattus norvegicus
Source: Enrichr library DrugMatrix
Set type: genes differentially expressed in rat or human cells and tissues after a compound
Resource: https://ntp.niehs.nih.gov/drugmatrix/

Up-regulated or higher (309):
Vamp5, Ptpa, Ndufb10, Zc3h15-ps3, Ramp2, Jup, Sf3b2, Akap1, Plk2, Atp1b1, Myadm, Ndufa10l1, Ednra, Egr2, Cox8b, Foxa3, B3GNT1, Mfn1, Sirt5, Coprs, Tigar, Pdk2, Pyroxd2, Rraga, Snrnp27,
Klf6, Pi16, Ndufs2, Hrc, Tmem256, G0s2, Rbpms, Ndufv2, Vdac2, Rxrg, Hdac5, S100a16, Zfp36, Pecr, Clcn1, Klc1, Clpx, Psmb4, Rab11b, Med1, Htra3, Vegfa, Phlda1, Rufy1, Lypla1,
Acsl1, Idh3g, Pabir1, Mrps12, Ndufaf8, Ppa1, Nr0b2, Rps20, Plpp7, Fabp4, Hspb7, Cox10, Klf4, Plekhb2, Ppp1r15a, Fam162a, Isg20l1, Cryab, Aqp7, Rgs5, Prkar1a, Id3, Ccng1, Agl, Arl2bp,
Dusp2, Mrpl43, Luc7l2, Pfdn1, Auh, Snw1, Arl8b, Mrps28, Kmt5c, Mrpl42, Acta2, Txlnb, Pmpca, Usp14, Apln, Cox14, Rpl6, Atp5f1c, Rab27a, Ckm, Sik1, Rgs2, Ptp4a3, RT1-DMb, Pxmp2,
Slc25a20, Rd3l, Tcf4, Xirp1, Acads, Dusp5, Enc1, Popdc2, Map2k1, Cisd1, Ccn1, Cavin3, Hmgb1, Mfn2, Bzw1, Hopx, Pfkm, Eef1b2, Tmem65, Gdi2, Tnni3, Bri3, Echs1, Bag3, Etfb,
Glrx3, Got2, Rbm8a, Mrpl28, Suclg1, Mrpl16, Uqcc2, Irf7, Pofut2, Rnf114, Alkbh3, Cox6a2, Arid2, Nploc4, Ldhb, Mdh1, Slc25a4, Ivd, Ifrd1, Stard7, Acaa2, Hypk, Larp7, Sds, Canx,
Ap1s2, Tubb5, Uqcrh, Cycs, Ndufb11, Fam120a, Tsen34, Rab4a, Rai14, Stat3, Dynlt3, Adamts1, Fgf1, Arhgap21, Hspb6, Arf5, Aldh6a1, Anapc11, Decr1, Clybl, Cxcl1, Tcp1, Cdc50a, Rrad, Tpm4,
Selenow, Cfl1, Tagln2, Ndufa5, Nedd4, Apoo, Anp32a, Hadhb, Abtb2, Atf3, Ddit4l, C7h8orf82, Tacr1, Ccl2, Hmga2, Gspt1, Cebpd, Rps8, Cul3, Ube2b, Armc10, Mtch2, Arf4, Abra, Phospho1,
Trnt1, Hmgn1, Sh3bgr, Txnip, Pacsin2, Lsm14a, Ppp2cb, Ackr3, Atp5f1a, Arl6ip5, Fundc1, Atp5mc1, Zdhhc4, Egr1, Coa5, Bsg, Ddx50, Dst, Atp5f1d, Taldo1, Nsmaf, Sms, Lgals1, Efr3a, Per1,
Egln3, Me1, Cs, Rtl8a, Pacsin3, Ldb3, Ywhah, Ier2, Mrps35, Ccnd2, Mtx2, Ywhag, Fth1, Ube2z, Rhoa, Sod2, Fos, Pkig, Ca14, Btg2, Lmod2, Junb, Calm3, Tomm22, Jun,
Plaat3, Pcbp1, Rnf10, Wdr83os, Psma1, Fxr2, Slc38a2, Ankmy2, Tle5, Mrps9, Atp6v0b, Ntmt1, Ndufa3, Ngdn, Eif4a1, Tpt1, RT1-Da, Zfp638, Tomm20, Sertad1, Lamtor2, Gbe1, Tmed2, Itgb1, Mylk3,
Mrpl54, Ddi2, Col2a1, Zfp36l1, Tspan12, Gatad2b, Cxxc5, Cd74, Lynx1, Atad1, Podxl, Ybx1, Fitm2, Igfbp6, Depp1, Tsc22d4, Dusp7, Tdrd7, Itm2c, Marchf6, Pln, Use1, Serf2, Dync1i2, Lypla2,
Nexn, Ddx27, Cox18, Napa, Hdip1, C1qbp, Timm8a1, Ets2, Msl1

Down-regulated or lower (291):
Abcf1, Abi1, Abi3bp, Acadvl, Acta1, Acyp1, Adora3, Adprhl1, Adrb2, Akr1c14, Akt1, Akt2, Alas1, Alas2, Aldh3a2, Alox15, Alpk3, Ank2, Ankrd10, Apoe, Araf, Asic3, Atp5mc2, Atp5mc3, Atp5mf,
Atp5po, Babam2, Bag6, Banf1, Bckdhb, Brd7, Btf3, Bzw2, C18h18orf32, Calm2, Cav1, Cavin1, Cavin2, Ccdc141, Ccn3, Ccni, Ccnl1, Cd63, Chchd3, Chd4, Chst10, Churc1, Ciapin1, Clic5, Clk4,
Clu, Col4a1, Col4a5, Col5a1, Copa, Copb2, Cope, Cops9, Coq3, Coq9, Cox5a, Cox7a2l, Cox7b, Cpd, Cpt1b, Csde1, Csrp3, Dab2ip, Dcn, Dctn5, Dek, Dennd5a, Dlat, Dlc1, Dnajc15,
Dpp7, Dsp, Dstn, Dus1l, Dusp3, Eef2, Efnb3, Egln1, Eln, Esd, Faap24, Fam98b, Fbln5, Fbxo9, Fmc1, Furin, Fyco1, Gadd45gip1, Gclm, Gfm1, Gipc2, Git1, Glul, Golga7, Gpn1,
Gsta2, Hadh, Hipk1, Hk1, Hnrnpk, Hnrnpm, Hspa5, Hspa8, Hspb8, Hspe1, Ibsp, Igfbp3, Igfbp5, Ilk, Immt, Inpp5a, Itga7, Kcnt1, Kdelr2, Kgd4, Kiaa1191, Klf15, Klhl41, Kmt2b, Ldha,
Ldhal1, Lmcd1, LOC690109, Lrpprc, Ltap1, Ltbp4, Lum, Macrod1, Maf1, Mag, Map3k12, Mccc1, Mcrip2, Mdh2, Mims1, Mkrn1, Mmp2, Mrfap1, Mrpl15, Mrpl52, Mrps16, Mrps24, Mrps25, Mrps5, Mtarc2,
Mxd4, Myh11, Myh9, Ndufb5, Ndufb8, Ndufs7, Nedd8, Nek7, Nit2, Nlgn2, Nme2, Nomo1, Nop53, Notch1, Nudt18, Nudt7, Obscn, Pacc1, Pcca, Pccb, Pcsk6, Pde4dip, Penk, Pfdn5, Pgam1,
Pgap6, Pgk1, Pitpnb, Pklr, Pkp2, Plaa, Plcg1, Plec, Plpp3, Pmp22, Pnrc2, Polr2f, Postn, Ppfibp1, Ppif, Ppp1r18, Ppp1r3c, Prdx1, Prdx2, Prph, Prps1, Psma4, Psma6, Psmb3, Psmb7,
Psme1, Pttg1ip, Pycr2, Rack1, Raly, Rangrf, Rbis, RGD1561181, RGD1564906, Rmi1, Rpl10, Rpl10a, Rpl12, Rpl23, Rpl32, Rpl39, Rps10, Rps11, Rps15, Rps17, Rps19, Rps6, Rpsa, Samm50, Sccpdh,
Scn7a, Sdcbp, Sdhb, Sdhd, Selenof, Selenop, Sert1, Sgcb, Shank3, Shisa5, Shmt2, Slain2, Slc12a7, Slc25a3, Slc4a3, Slpi, Sltm, Smad5, Snn, Snx3, Son, Sorbs1, Sorbs2, Sox18, Sparcl1,
Spink8, Sptbn1, St6galnac2, Stt3b, Sulf2, Sult1a1, Tagln, Tbca, Tgm2, Tln1, Tln2, Tmem223, Tmem38a, Tmem50b, Tmpo, Tns1, Tpm1, Tpm2, Tprg1l, Trak2, Trappc2l, Trim35, Tsc22d1, Tspan3, Txn1,
Txndc15, Ube2v2, Ubr5, Ucp2, Uqcrc2, Urod, Vdac3, Vegfb, Vps25, Vwf, Wbp1l, Wipf1, Wipf3, Wsb2, Xpo7, Ythdf3
